Set: LJP006 HS578T 24H-mitoxantrone-10
Species: Homo sapiens
Database: Enrichr library LINCS L1000 Chem Pert
Set type: genes differentially expressed after treatment with a drug or compound
Resource: https://clue.io/

Up-regulated or higher (160):
RCAN2, S100A8, HOXD1, EXPH5, RAB25, CFB, TSPAN7, MXRA5, STXBP2, BLNK, CTSV, ROBO1, MFAP5, DPT, VNN1, KRAS, NAV2, PLPPR4, TMPRSS3, CDC50B, COMP, CLEC7A, IL17RB, CLCA1, FCGBP,
PDE9A, PSMF1, MARCHF6, CTAG2, HRG, ID4, LAMP3, HS2ST1, IL1B, KRT8, PRKCI, GPNMB, ADH1B, IL13RA2, XIST, RESF1, SPINT1, SLC38A1, GNAI1, IL7R, HSPA2, DPP4, GNMT, MUC2, DNTT,
RARRES2, PLLP, CXADR, ADIRF, DSP, ZFPM2, FST, PGGHG, EPB41L4B, ACKR3, ALDH5A1, REC8, SULF1, TYROBP, CRABP1, ASPN, ADGRF5, SLC5A3, SPON1, ESRP2, FABP1, PRKX, FAM107A, VDR, CD4,
DOK5, SFRP4, PCP4, MUC16, COL11A1, PRODH, PRSS16, PCK1, LMO3, CD52, CLIC2, FOXJ1, GAGE3, CDH1, ERBB4, SOD2, RGCC, DUSP4, DHRS2, MAOB, SAMSN1, RBP4, RCBTB2, RRAGD, NUP210,
SORL1, HDAC9, PLN, JUP, ZNF91, FRY, HIPK1, CREB1, ASS1, DENND1B, EGFL6, LCN2, CAP2, TEK, SLC39A8, GFOD1, ID3, GUCY1A1, F13A1, MAN1A1, AQP1, TGFA, SLC34A2, LTBP1, SULT1A1,
PDZD2, PCOLCE2, SERPINA1, EIF5A, CYP2J2, CILP, G0S2, KIF5C, PRKAR2B, STAP2, TF, AEBP1, PID1, GALNT6, PLA2G2A, GPX3, AOC1, PEG3, IDO1, FERMT1, FILIP1L, LCP2, RAB17, NUAK1, FEZ1,
CDH3, LRRC15, WFDC1, MAOA, VAV3, FZD5, FHL1, BMP2, SERPINF1, KLK10

Down-regulated or lower (86):
- AKT1 (AKT serine/threonine kinase 1)
- ALCAM (activated leukocyte cell adhesion molecule)
- ALDH1A1 (aldehyde dehydrogenase 1 family member A1)
- ALDH3A1 (aldehyde dehydrogenase 3 family member A1)
- ANXA5 (annexin A5)
- BASP1 (brain abundant membrane attached signal protein 1)
- BIN1 (bridging integrator 1)
- BST2 (bone marrow stromal cell antigen 2)
- CALML5 (calmodulin like 5)
- CAPNS1 (calpain small subunit 1)
- CAPZB (capping actin protein of muscle Z-line subunit beta)
- CCND1 (cyclin D1)
- CDKN1C (cyclin dependent kinase inhibitor 1C)
- CLU (clusterin)
- COL4A2 (collagen type IV alpha 2 chain)
- CTSA (cathepsin A)
- CTSB (cathepsin B)
- CXCL12 (C-X-C motif chemokine ligand 12)
- CYP1B1 (cytochrome P450 family 1 subfamily B member 1)
- DCTD (dCMP deaminase)
- DDIT4 (DNA damage inducible transcript 4)
- DDOST (dolichyl-diphosphooligosaccharide--protein glycosyltransferase non-catalytic subunit)
- DDX3Y (DEAD-box helicase 3 Y-linked)
- DNAJB1 (DnaJ heat shock protein family (Hsp40) member B1)
- EMP3 (epithelial membrane protein 3 (MAM blood group))
- ERGIC3 (ERGIC and golgi 3)
- FIS1 (fission, mitochondrial 1)
- FLNA (filamin A)
- GAS1 (growth arrest specific 1)
- GPATCH8 (G-patch domain containing 8)
- HOXC6 (homeobox C6)
- HSPA8 (heat shock protein family A (Hsp70) member 8)
- ICMT (isoprenylcysteine carboxyl methyltransferase)
- IER3 (immediate early response 3)
- IGFBP4 (insulin like growth factor binding protein 4)
- IGFBP5 (insulin like growth factor binding protein 5)
- IMPDH2 (inosine monophosphate dehydrogenase 2)
- KIF20A (kinesin family member 20A)
- KLC1 (kinesin light chain 1)
- LAMB1 (laminin subunit beta 1)
- LAMP1 (lysosome associated membrane protein 1)
- LAPTM4B (lysosomal protein transmembrane 4 beta)
- MALT1 (MALT1 paracaspase)
- MARCKSL1 (MARCKS like 1)
- MIA (MIA SH3 domain containing)
- MKNK2 (MAPK interacting serine/threonine kinase 2)
- MMP7 (matrix metallopeptidase 7)
- MYBPC1 (myosin binding protein C1)
- NEFL (neurofilament light chain)
- NOTCH2 (notch receptor 2)
- NR2F2 (nuclear receptor subfamily 2 group F member 2)
- OPN3 (opsin 3)
- P4HB (prolyl 4-hydroxylase subunit beta)
- PBX1 (PBX homeobox 1)
- PDLIM2 (PDZ and LIM domain 2)
- PEX11A (peroxisomal biogenesis factor 11 alpha)
- PGD (phosphogluconate dehydrogenase)
- PHLDA1 (pleckstrin homology like domain family A member 1)
- PLAGL1 (PLAG1 like zinc finger 1)
- PRC1 (protein regulator of cytokinesis 1)
- PRDX1 (peroxiredoxin 1)
- PSAP (prosaposin)
- PSMA7 (proteasome 20S subunit alpha 7)
- PYCR1 (pyrroline-5-carboxylate reductase 1)
- RARRES1 (retinoic acid receptor responder 1)
- RHOA (ras homolog family member A)
- RPA1 (replication protein A1)
- RPN2 (ribophorin II)
- RPS4Y1 (ribosomal protein S4 Y-linked 1)
- SDF4 (stromal cell derived factor 4)
- SLC39A6 (solute carrier family 39 member 6)
- SMAD3 (SMAD family member 3)
- SNAP25 (synaptosome associated protein 25)
- SPTBN1 (spectrin beta, non-erythrocytic 1)
- SRGN (serglycin)
- TCN1 (transcobalamin 1)
- TENT5A (terminal nucleotidyltransferase 5A)
- TFF1 (trefoil factor 1)
- TGFBR2 (transforming growth factor beta receptor 2)
- TIPARP (TCDD inducible poly(ADP-ribose) polymerase)
- TM4SF1 (transmembrane 4 L six family member 1)
- TMED3 (transmembrane p24 trafficking protein 3)
- TMED9 (transmembrane p24 trafficking protein 9)
- TSPAN3 (tetraspanin 3)
- TUBB (tubulin beta class I)
- WDR1 (WD repeat domain 1)
